Organism: Homo sapiens
Source: Harmonizome dataset Carcinogenome Chemical Perturbation Carcinogenicity Signatures
Set type: small molecule perturbation
Association: gene-small molecule perturbation associations by differential expression of gene following small molecule perturbation
Measurement: gene expression by L1000 assay

Increased expression (6):
PPARG, VGLL4, TBX2, ZMIZ1, EIF4EBP1, MMP1

Decreased expression (10):
PSMB8, PRPF4, PPIC, RNF167, CRK, PTK2, VDAC1, GDF15, CBR1, BSPRY

Gene set: CRCGN015_MCF10A.WT.HP_24H:E07
methenamine 100.46 um perturbation at 24 h in MCF10A.WT.HP (Carcinogenome)
